CCDC136
Homo sapiens, Harmonizome dataset CM4AI KOLF21J CRISPRi Gene Perturbation Atlas

coiled-coil domain containing 136.  (NCBI Entrez Gene Database, 64753)

Set type: gene perturbation
Association: gene-gene perturbation associations by differential expression of gene A following perturbation of gene B
Measurement: gene expression by RNA-seq

Increased expression (262):
MLANA KCNV1 GRK7 CLDN16 TMEM132D HHEX RNF39 VPREB3 MYZAP HSD3B7 FRMD1 RAB36 LY6K CAMK1G C11orf91 GOLGA6A EPPIN FAM13C EMP1 KCNH3 IP6K3 EPDR1 PEAK3 B3GNT3 ARSL
ZEB2 NTRK2 TNFRSF6B SLC22A10 RAET1L IGFL3 SERPINA11 GJA4 SCGB3A1 CST11 TXNDC8 SLC6A18 CLEC12A ZNF503 ZNF492 GPR55 AP5S1 MBLAC1 HGD MYOM3 TNIP3 SUSD2 RAPSN GUCY2F PTGER3
FSCN3 SHISA7 GLRA3 SMIM5 DRP2 MFAP5 SSTR3 OR2B6 NCF4 HYAL4 OSR2 FAM90A1 CEP295NL MANSC4 GDNF RSPO3 OPRL1 RLN3 CATSPERT PROP1 GPX2 SIM1 ELOVL3 SPRR2F PDF
TBC1D3L LMNTD1 IQCF1 TRIM34 GNGT2 NECTIN4 MYOCOS C17orf114 H2BK1 INSYN1 SMIM45 FYB2 SPACDR ATOSB CCDC198 PMIS2 CPHXL2 BAALC F5 ABCA8 APOBEC4 SH3TC2 IDO2 OLAH AXDND1
VSX2 PTGDR2 NKX2-2 PCDHA8 ACTL8 CFAP45 TCF23 CLDN23 GATA5 OR7D2 OSTN LGSN GPR88 FRK TAS1R2 SAA4 PLB1 SBSN ISM2 C17orf78 TMEM31 PTGDR ACSM1 GPR50 NBPF8
OR9Q1 CCL27 RNF112 NLRC3 GJE1 POTEF AQP1 GPR17 BANF2 NELL1 PSMA8 MAGEA12 ZBED6 TRPM2 TRPM1 TRPM8 LCP1 BTNL2 CYP1A1 ERICH6B PSG9 EFCAB12 RIN1 KCNA5 PCDHAC1
ADCY4 WNT3 TTC24 SMPD1 STRC TPPP2 HLA-DQA1 GOLGA6D GLT1D1 C11orf16 CLEC4M POU2AF1 OR52N5 GALNTL5 MUC17 TAT FSHR LRRC24 CLNK PCDHGA12 LEP RSPH3 ZNF804A NWD1 IL18R1
PRR22 MYL3 CHRNB3 SULT6B1 RASSF6 PRDM12 HBZ WNT8B SHE MEIKIN ACVRL1 TPH1 KRTAP13-4 IRX5 LPO IRX1 CD22 PITX3 ZNF396 GPRASP1 YY2 SKIDA1 LIN37 TEX11 C5orf58
RAMACL TRIB1 SPC25 PSMC2 TSTD1 GLYATL2 BCL2L1 CIT M1AP ERAS CD48 FAM111A RNF187 ONECUT1 RMND5B ZNF696 PSMB9 RGS10 PLEKHD1 PRSS22 PDE8B GPX7 TSPYL2 ANKRD23 PPP2R2C
PDE9A CD4 HPCA GTF2A1L RCSD1 DESI2 ENTPD2 TBC1D17 C3orf18 TMEM272 EPHA2 FRMD8 CSMD1 HMGN4 NEDD1 CHD9 PLRG1 PYCR3 TELO2 COPA GUSB RAB11FIP5 FHIT ENPP4 AKR1C3
PKIG FAM229B BNIP3L DDX11 PFDN5 GARNL3 LSM14A EFNA4 C12orf76 NUDT9 NABP1 JKAMP

Decreased expression (116):
ATRIP, TNK1, TRIM3, COL16A1, DAGLA, APOB, KCNG2, C11orf52, KRTAP5-11, GABRB1, ZBTB47, GABRD, PANO1, EBI3, GALE, TMEM79, TGM1, FBLN7, FOXP3, SLC10A6, LYNX1, RBM44, PP2D1, CLEC4A, GABRR1,
CFAP126, LOC122539214, PLET1, DRC1, CDKL4, ZNF837, SERPINA5, APOBEC3G, KAZN, MNMIP1, NEURL1, DAPK2, PRR14L, UBE2R2, SEMA3B, NUP107, LIPT1, HSD17B4, EDNRB, LGALS3, ZNF347, NLRC5, LEFTY1, FES, FBXO32,
FBXO48, HARBI1, PCDHB3, SLC25A13, HENMT1, H4C16, ITGA2B, ISG20L2, TLCD1, AP4B1, ICOSLG, NIN, LRIG2, C6orf52, CRYM, UBE2Q1, CASKIN2, CFAP70, CCDC22, STAR, NODAL, MCMBP, ABCB4, HIP1, CHML,
ZNF568, UBE2A, HCK, MAN2B2, KYNU, MSN, DNTTIP1, KPNA6, FHIP2A, GRK5, KCNK10, VAPB, GDAP1L1, CDC34, TMEM35A, HJURP, KPNA5, NATD1, HEXA, EFCAB14, BAZ1B, FRRS1L, AP3M2, WFS1, GTF2E1,
CCT7, RTKN2, MYRF, FBRS, MAP3K6, SLC7A7, RASL10B, SETDB2, SPRY3, VPS36, CYTIP, KLHDC8B, TRABD2A, EZH1, MREG, MORC3
